# AC-72-HZ80_1uM

Organism: Homo sapiens
Source: Harmonizome dataset NIBR DRUG-seq U2OS MoA Box Gene Expression Profiles
Set type: drug perturbation
Association: gene-drug perturbation associations by differential expression of gene following drug perturbation
Measurement: gene expression by RNA-seq

Dose=1uM, N-[5-(6-chloro-3-cyano-1-methyl-1H-indol-2-yl)-pyridin-3-ylmethyl]-ethanesulfonamide, Cytochrome P450 11B2 (Aldosterone Synthase) Inhibitors targeting CYP11B2 (Novartis, 58215635)

Increased expression (1):
- RHOG (ras homolog family member G)

Decreased expression (2):
RPL11, DNMT1

Link: https://pubchem.ncbi.nlm.nih.gov/compound/58215635
